LJP008 HEPG2 24H-mitoxantrone-10
Homo sapiens, Enrichr library LINCS L1000 Chem Pert

Set type: genes differentially expressed after treatment with a drug or compound
Resource: https://clue.io/

Up-regulated or higher (89):
- ADGRF5 (adhesion G protein-coupled receptor F5)
- ADK (adenosine kinase)
- ALG8 (ALG8 alpha-1,3-glucosyltransferase)
- ASAH1 (N-acylsphingosine amidohydrolase 1)
- ASPN (asporin)
- ATP13A2 (ATPase cation transporting 13A2)
- AXL (AXL receptor tyrosine kinase)
- CADPS2 (calcium dependent secretion activator 2)
- CCR2 (C-C motif chemokine receptor 2)
- CD302 (CD302 molecule)
- CD47 (CD47 molecule)
- CD81 (CD81 molecule)
- CDC42 (cell division cycle 42)
- CEP15 (centrosomal protein 15)
- CKB (creatine kinase B)
- CLDN3 (claudin 3)
- COL1A2 (collagen type I alpha 2 chain)
- COL3A1 (collagen type III alpha 1 chain)
- COL5A2 (collagen type V alpha 2 chain)
- COL6A3 (collagen type VI alpha 3 chain)
- CPM (carboxypeptidase M)
- CPVL (carboxypeptidase vitellogenic like)
- CTSO (cathepsin O)
- CXCL13 (C-X-C motif chemokine ligand 13)
- CXCL3 (C-X-C motif chemokine ligand 3)
- CYFIP2 (cytoplasmic FMR1 interacting protein 2)
- DDAH1 (dimethylarginine dimethylaminohydrolase 1)
- DPYD (dihydropyrimidine dehydrogenase)
- ECM2 (extracellular matrix protein 2)
- EGFL6 (EGF like domain multiple 6)
- EMP1 (epithelial membrane protein 1)
- EMP3 (epithelial membrane protein 3 (MAM blood group))
- EPCAM (epithelial cell adhesion molecule)
- FGF13 (fibroblast growth factor 13)
- GALC (galactosylceramidase)
- GALNT12 (polypeptide N-acetylgalactosaminyltransferase 12)
- GALNT7 (polypeptide N-acetylgalactosaminyltransferase 7)
- GPNMB (glycoprotein nmb)
- GSTP1 (glutathione S-transferase pi 1)
- HMGN3 (high mobility group nucleosomal binding domain 3)
- HOMER2 (homer scaffold protein 2)
- IFT57 (intraflagellar transport 57)
- IGFBP2 (insulin like growth factor binding protein 2)
- IL13RA2 (interleukin 13 receptor subunit alpha 2)
- IL6ST (interleukin 6 cytokine family signal transducer)
- LAMP3 (lysosome associated membrane protein 3)
- LPXN (leupaxin)
- MAGEB2 (MAGE family member B2)
- MAPKAPK3 (MAPK activated protein kinase 3)
- MDFIC (MyoD family inhibitor domain containing)
- ME2 (malic enzyme 2)
- MEF2C (myocyte enhancer factor 2C)
- MFSD1 (major facilitator superfamily domain containing 1)
- MLPH (melanophilin)
- MT1E (metallothionein 1E)
- MYO6 (myosin VI)
- NDUFAF3 (NADH:ubiquinone oxidoreductase complex assembly factor 3)
- NDUFB2 (NADH:ubiquinone oxidoreductase subunit B2)
- NEBL (nebulette)
- NFKBIB (NFKB inhibitor beta)
- NRP1 (neuropilin 1)
- PDGFC (platelet derived growth factor C)
- PER3 (period circadian regulator 3)
- POSTN (periostin)
- PSMB9 (proteasome 20S subunit beta 9)
- RAD23B (RAD23 nucleotide excision repair protein B)
- RGS10 (regulator of G protein signaling 10)
- RRAGD (Ras related GTP binding D)
- RTN1 (reticulon 1)
- SCG2 (secretogranin II)
- SCPEP1 (serine carboxypeptidase 1)
- SERPING1 (serpin family G member 1)
- SET (SET nuclear proto-oncogene)
- SMYD3 (SET and MYND domain containing 3)
- SORD (sorbitol dehydrogenase)
- SPINT2 (serine peptidase inhibitor, Kunitz type 2)
- SRPX (sushi repeat containing protein X-linked)
- SSX1 (SSX family member 1)
- STAT1 (signal transducer and activator of transcription 1)
- STC1 (stanniocalcin 1)
- SULF1 (sulfatase 1)
- SUSD4 (sushi domain containing 4)
- TCTA (T cell leukemia translocation altered)
- TKTL1 (transketolase like 1)
- TMEM158 (transmembrane protein 158)
- TMSB15A (thymosin beta 15A)
- TOMM34 (translocase of outer mitochondrial membrane 34)
- UCHL1 (ubiquitin C-terminal hydrolase L1)
- WFDC2 (WAP four-disulfide core domain 2)

Down-regulated or lower (90):
ABCB1, ADGRG6, ARPP19, ASS1, ATF4, ATMIN, ATP1B1, BASP1, BTBD3, CA2, CCNA2, CD24, CDKN1A, CDKN1B, CEBPA, CEBPB, CEBPZ, CEMIP2, CHORDC1, COA1, CSNK2A1, DDX3Y, DLK1, DNAJA1, DNAJB1,
DUSP6, ESF1, FASTKD5, FOXJ3, HMGCS1, HNRNPD, HOXA5, HSPA1A, HSPA2, HSPA6, HSPA8, HSPH1, ID2, IDH3B, IDI1, IER3, IMP3, JMJD6, KDM5D, KLK5, KRT14, KRT23, KRT6B, LDLR, LGALS3BP,
LITAF, LRIG1, MAFF, MARCKS, MAT2A, MCL1, MELK, MMD, MSMO1, MYC, NFIL3, NFKBIA, NOP56, NUP62, NUSAP1, PCLAF, PCNA, RNF111, RPL17, S100P, SEC24B, SEMA4C, SLC38A2, SMAD7, SNRPB2,
SOX4, TBP, TGFBR2, TIMM9, TLE1, TM4SF1, TMEM97, TNFRSF11B, TOB1, TOP2A, TXLNA, TYMS, UTP14C, ZMYM2, ZNF217
